Gene list: CPC010 PC3 24H-BRD-K28916077-10.0
Species: Homo sapiens
Database: Enrichr library LINCS L1000 Chem Pert
Set type: genes differentially expressed after treatment with a drug or compound
Resource: https://clue.io/

Up-regulated or higher (43):
ADAMTS7, ADRB3, APMAP, ASAP2, BTD, C11orf71, CACNA1I, CACNG5, CALU, CAST, CCDC59, CLCNKB, DCAF11, DMP1, DMWD, DPYSL4, GINS3, GRM5, HUNK, HUS1, IL16, ITGA2B, MAP2K2, MEIS3P1, MTMR7,
NBR1, NCR3, NEU2, NOX4, NPAS2, NPHP4, NPTN, NR3C1, NR4A1, PPFIBP2, PPIA, PRCP, TCFL5, TCP10L3, TGM3, TM9SF1, WFDC8, YRDC

Down-regulated or lower (73):
- RHOV (ras homolog family member V)
- CD320 (CD320 molecule)
- BABAM2 (BRISC and BRCA1 A complex member 2)
- ARHGAP33 (Rho GTPase activating protein 33)
- ARMH3 (armadillo like helical domain containing 3)
- FCAR (Fc alpha receptor)
- CACNB1 (calcium voltage-gated channel auxiliary subunit beta 1)
- PSMD2 (proteasome 26S subunit ubiquitin receptor, non-ATPase 2)
- LINC01558 (long intergenic non-protein coding RNA 1558)
- DIAPH1 (diaphanous related formin 1)
- BIN3-IT1 (BIN3 intronic transcript 1)
- CALM1 (calmodulin 1)
- GFPT1 (glutamine--fructose-6-phosphate transaminase 1)
- ADAMTS2 (ADAM metallopeptidase with thrombospondin type 1 motif 2)
- ALPK3 (alpha kinase 3)
- RAB21 (RAB21, member RAS oncogene family)
- BCLAF1 (BCL2 associated transcription factor 1)
- GMDS (GDP-mannose 4,6-dehydratase)
- CD8B (CD8 subunit beta)
- JMJD6 (jumonji domain containing 6, arginine demethylase and lysine hydroxylase)
- CCND3 (cyclin D3)
- GNB1L (G protein subunit beta 1 like)
- CCDC144A (coiled-coil domain containing 144A)
- AKR1C1 (aldo-keto reductase family 1 member C1)
- CMPK1 (cytidine/uridine monophosphate kinase 1)
- FGFR2 (fibroblast growth factor receptor 2)
- DEPDC5 (DEP domain containing 5, GATOR1 subcomplex subunit)
- NUP93 (nucleoporin 93)
- CENPM (centromere protein M)
- NTRK2 (neurotrophic receptor tyrosine kinase 2)
- CD55 (CD55 molecule (Cromer blood group))
- CBX8 (chromobox 8)
- NUP133 (nucleoporin 133)
- DSG2 (desmoglein 2)
- BIRC2 (baculoviral IAP repeat containing 2)
- BCAT1 (branched chain amino acid transaminase 1)
- CSTF1 (cleavage stimulation factor subunit 1)
- ACO2 (aconitase 2)
- CPNE1 (copine 1)
- HARS1 (histidyl-tRNA synthetase 1)
- YJU2 (YJU2 splicing factor homolog)
- ACAT1 (acetyl-CoA acetyltransferase 1)
- ADCY3 (adenylate cyclase 3)
- DDR1 (discoidin domain receptor tyrosine kinase 1)
- RETREG2 (reticulophagy regulator family member 2)
- GLUD2 (glutamate dehydrogenase 2)
- CD63 (CD63 molecule)
- HCN2 (hyperpolarization activated cyclic nucleotide gated potassium and sodium channel 2)
- CCDC47 (coiled-coil domain containing 47)
- APRT (adenine phosphoribosyltransferase)
- CREBBP (CREB binding lysine acetyltransferase)
- BHLHE40 (basic helix-loop-helix family member e40)
- ACP1 (acid phosphatase 1)
- CASP6 (caspase 6)
- AMACR (alpha-methylacyl-CoA racemase)
- TP53 (tumor protein p53)
- CS (citrate synthase)
- GDPD5 (glycerophosphodiester phosphodiesterase domain containing 5)
- HMG20B (high mobility group 20B)
- SKIC2 (SKI2 subunit of superkiller complex)
- ATF6 (activating transcription factor 6)
- BIN1 (bridging integrator 1)
- CCN2 (cellular communication network factor 2)
- DOC2B (double C2 domain beta)
- HBB (hemoglobin subunit beta)
- CCL19 (C-C motif chemokine ligand 19)
- RUVBL1 (RuvB like AAA ATPase 1)
- AURKA (aurora kinase A)
- CASP3 (caspase 3)
- HNRNPH2 (heterogeneous nuclear ribonucleoprotein H2)
- BMP7 (bone morphogenetic protein 7)
- BNIP3L (BCL2 interacting protein 3 like)
- BLOC1S1 (biogenesis of lysosomal organelles complex 1 subunit 1)
